Gene set: BRD-K69840642_HDAC6 inhibitor ISOX_NCIH2073_6.0_h_10.0_um
Species: Homo sapiens
Database: Harmonizome dataset LINCS L1000 CMAP Signatures of Differentially Expressed Genes for Small Molecules
Set type: small molecule perturbation
Association: gene-small molecule associations by differential expression of gene following small molecule perturbation
Measurement: gene expression by L1000 assay

Increased expression (100):
- 1060P11.3
- AAMDC (adipogenesis associated Mth938 domain containing)
- ABAT (4-aminobutyrate aminotransferase)
- AGT (angiotensinogen)
- AKAP8L (A-kinase anchoring protein 8 like)
- ALDOC (aldolase, fructose-bisphosphate C)
- ALOX5AP (arachidonate 5-lipoxygenase activating protein)
- AMDHD2 (amidohydrolase domain containing 2)
- ARL3 (ARF like GTPase 3)
- ASMTL (acetylserotonin O-methyltransferase like)
- ATP6V1D (ATPase H+ transporting V1 subunit D)
- BBLN (bublin coiled coil protein)
- BIK (BCL2 interacting killer)
- CA2 (carbonic anhydrase 2)
- CACNA2D2 (calcium voltage-gated channel auxiliary subunit alpha2delta 2)
- CALM1 (calmodulin 1)
- CAP1 (cyclase associated actin cytoskeleton regulatory protein 1)
- CD24 (CD24 molecule)
- CD9 (CD9 molecule)
- CDKN1C (cyclin dependent kinase inhibitor 1C)
- CITED2 (Cbp/p300 interacting transactivator with ED-rich tail 2)
- CKB (creatine kinase B)
- CLDN3 (claudin 3)
- CLIC4 (CLIC family member 4)
- CORO1A (coronin 1A)
- CYFIP2 (cytoplasmic FMR1 interacting protein 2)
- DHRS2 (dehydrogenase/reductase 2)
- DRC9 (dynein regulatory complex subunit 9)
- DUSP14 (dual specificity phosphatase 14)
- EFHD1 (EF-hand domain family member D1)
- FAM117A (family with sequence similarity 117 member A)
- FDFT1 (farnesyl-diphosphate farnesyltransferase 1)
- FOXO4 (forkhead box O4)
- GABARAPL2 (GABA type A receptor associated protein like 2)
- GLRX (glutaredoxin)
- GNAI2 (G protein subunit alpha i2)
- GRN (granulin precursor)
- GSN (gelsolin)
- HMG20B (high mobility group 20B)
- HSPA1A (heat shock protein family A (Hsp70) member 1A)
- HSPA2 (heat shock protein family A (Hsp70) member 2)
- IDI1 (isopentenyl-diphosphate delta isomerase 1)
- IFI44L (interferon induced protein 44 like)
- IFI6 (interferon alpha inducible protein 6)
- IFIT1 (interferon induced protein with tetratricopeptide repeats 1)
- IGHM (immunoglobulin heavy constant mu)
- IL17RB (interleukin 17 receptor B)
- IMPA2 (inositol monophosphatase 2)
- INHBA (inhibin subunit beta A)
- IRF7 (interferon regulatory factor 7)
- ISG15 (ISG15 ubiquitin like modifier)
- ITM2A (integral membrane protein 2A)
- LGMN (legumain)
- MAGEB2 (MAGE family member B2)
- MAP7 (microtubule associated protein 7)
- MLEC (malectin)
- MNAT1 (MNAT1 component of CDK activating kinase)
- MSRB2 (methionine sulfoxide reductase B2)
- MT1E (metallothionein 1E)
- MT1F (metallothionein 1F)
- MT1G (metallothionein 1G)
- MT1H (metallothionein 1H)
- MT1M (metallothionein 1M)
- MT1X (metallothionein 1X)
- MYB (MYB proto-oncogene, transcription factor)
- NEBL (nebulette)
- NELL2 (neural EGFL like 2)
- NHERF1 (NHERF family PDZ scaffold protein 1)
- NOSIP (nitric oxide synthase interacting protein)
- NPC1 (NPC intracellular cholesterol transporter 1)
- OPTN (optineurin)
- PBXIP1 (PBX homeobox interacting protein 1)
- PHKG2 (phosphorylase kinase catalytic subunit gamma 2)
- PLA2G15 (phospholipase A2 group XV)
- PLEKHB1 (pleckstrin homology domain containing B1)
- PXMP2 (peroxisomal membrane protein 2)
- RAB11FIP1 (RAB11 family interacting protein 1)
- RIMS3 (regulating synaptic membrane exocytosis 3)
- RPS6KA1 (ribosomal protein S6 kinase A1)
- RTN2 (reticulon 2)
- RTN3 (reticulon 3)
- SLC1A1 (solute carrier family 1 member 1)
- SLC24A3 (solute carrier family 24 member 3)
- SMYD3 (SET and MYND domain containing 3)
- SOX11 (SRY-box transcription factor 11)
- STXBP1 (syntaxin binding protein 1)
- TBXA2R (thromboxane A2 receptor)
- TFF3 (trefoil factor 3)
- TIMP3 (TIMP metallopeptidase inhibitor 3)
- TMPRSS3 (transmembrane serine protease 3)
- TMSB15A (thymosin beta 15A)
- TNNT1 (troponin T1, slow skeletal type)
- TPD52L1 (TPD52 like 1)
- TSPAN13 (tetraspanin 13)
- TXNIP (thioredoxin interacting protein)
- UCP2 (uncoupling protein 2)
- VNN1 (vanin 1)
- WDTC1 (WD and tetratricopeptide repeats 1)
- WFS1 (wolframin ER transmembrane glycoprotein)
- ZSWIM8 (zinc finger SWIM-type containing 8)

Decreased expression (118):
- ACAT2 (acetyl-CoA acetyltransferase 2)
- ADORA2B (adenosine A2b receptor)
- AHNAK2 (AHNAK nucleoprotein 2)
- AK4 (adenylate kinase 4)
- AKR1B10 (aldo-keto reductase family 1 member B10)
- ALDH1A1 (aldehyde dehydrogenase 1 family member A1)
- ALDH3A1 (aldehyde dehydrogenase 3 family member A1)
- ANXA1 (annexin A1)
- ANXA2 (annexin A2)
- ATF1 (activating transcription factor 1)
- BCAT1 (branched chain amino acid transaminase 1)
- C1R (complement C1r)
- C1S (complement C1s)
- C2CD5 (C2 calcium dependent domain containing 5)
- C6orf62 (chromosome 6 open reading frame 62)
- CAPN2 (calpain 2)
- CAST (calpastatin)
- CBR3 (carbonyl reductase 3)
- CCL2 (C-C motif chemokine ligand 2)
- CNDP2 (carnosine dipeptidase 2)
- COL5A2 (collagen type V alpha 2 chain)
- CPE (carboxypeptidase E)
- CXCL12 (C-X-C motif chemokine ligand 12)
- CXCL14 (C-X-C motif chemokine ligand 14)
- CXCL8 (C-X-C motif chemokine ligand 8)
- CYP1B1 (cytochrome P450 family 1 subfamily B member 1)
- DCLK1 (doublecortin like kinase 1)
- DDX10 (DEAD-box helicase 10)
- DIPK1A (divergent protein kinase domain 1A)
- DKK1 (dickkopf Wnt signaling pathway inhibitor 1)
- DPT (dermatopontin)
- DPYD (dihydropyrimidine dehydrogenase)
- DST (dystonin)
- DUSP1 (dual specificity phosphatase 1)
- DUSP4 (dual specificity phosphatase 4)
- EFS (embryonal Fyn-associated substrate)
- EGFR (epidermal growth factor receptor)
- EGR2 (early growth response 2)
- EIF5A (eukaryotic translation initiation factor 5A)
- EMG1 (EMG1 N1-specific pseudouridine methyltransferase)
- EMP3 (epithelial membrane protein 3 (MAM blood group))
- FOSL1 (FOS like 1, AP-1 transcription factor subunit)
- GABPB1 (GA binding protein transcription factor subunit beta 1)
- GBE1 (1,4-alpha-glucan branching enzyme 1)
- GBP1 (guanylate binding protein 1)
- GBP2 (guanylate binding protein 2)
- GDF15 (growth differentiation factor 15)
- GLIPR1 (GLI pathogenesis related 1)
- GNAS (GNAS complex locus)
- GNG11 (G protein subunit gamma 11)
- GPX2 (glutathione peroxidase 2)
- GSPT2 (G1 to S phase transition 2)
- HNRNPA3 (heterogeneous nuclear ribonucleoprotein A3)
- HNRNPD (heterogeneous nuclear ribonucleoprotein D)
- HNRNPH1 (heterogeneous nuclear ribonucleoprotein H1)
- HOPX (HOP homeobox)
- HOXB7 (homeobox B7)
- IFRD2 (interferon related developmental regulator 2)
- IGFBP7 (insulin like growth factor binding protein 7)
- JADE2 (jade family PHD finger 2)
- KEAP1 (kelch like ECH associated protein 1)
- LANCL2 (LanC like glutathione S-transferase 2)
- MAFF (MAF bZIP transcription factor F)
- MARCKS (myristoylated alanine rich protein kinase C substrate)
- MDK (midkine)
- MEIS2 (Meis homeobox 2)
- METTL1 (methyltransferase 1, tRNA methylguanosine)
- MRPL15 (mitochondrial ribosomal protein L15)
- MSANTD2 (Myb/SANT DNA binding domain containing 2)
- NBN (nibrin)
- NETO2 (neuropilin and tolloid like 2)
- NFKBIA (NFKB inhibitor alpha)
- NRIP1 (nuclear receptor interacting protein 1)
- NUP62 (nucleoporin 62)
- PARP2 (poly(ADP-ribose) polymerase 2)
- PDGFA (platelet derived growth factor subunit A)
- PDGFD (platelet derived growth factor D)
- PIR (pirin)
- PLAGL1 (PLAG1 like zinc finger 1)
- PLAT (plasminogen activator, tissue type)
- PLK1 (polo like kinase 1)
- PRPS2 (phosphoribosyl pyrophosphate synthetase 2)
- PTX3 (pentraxin 3)
- RCN1 (reticulocalbin 1)
- RGS5 (regulator of G protein signaling 5)
- RPS27L (ribosomal protein S27 like)
- RRM2 (ribonucleotide reductase regulatory subunit M2)
- RRS1 (regulator of ribosome synthesis 1)
- S100A10 (S100 calcium binding protein A10)
- SFRP1 (secreted frizzled related protein 1)
- SFRP4 (secreted frizzled related protein 4)
- SLC16A3 (solute carrier family 16 member 3)
- SLC35F2 (solute carrier family 35 member F2)
- SLC7A11 (solute carrier family 7 member 11)
- SMAD3 (SMAD family member 3)
- SPRY2 (sprouty RTK signaling antagonist 2)
- SQSTM1 (sequestosome 1)
- SUCLG2 (succinate-CoA ligase GDP-forming subunit beta)
- SUV39H1 (SUV39H1 histone lysine methyltransferase)
- TFPI2 (tissue factor pathway inhibitor 2)
- THBS1 (thrombospondin 1)
- TLCD3A (TLC domain containing 3A)
- TLE1 (TLE family member 1, transcriptional corepressor)
- TLK1 (tousled like kinase 1)
- TM4SF1 (transmembrane 4 L six family member 1)
- TMX4 (thioredoxin related transmembrane protein 4)
- TRIM22 (tripartite motif containing 22)
- TRIM29 (tripartite motif containing 29)
- TSKU (tsukushi, small leucine rich proteoglycan)
- TUBB (tubulin beta class I)
- TXNDC9 (thioredoxin domain containing 9)
- UCHL1 (ubiquitin C-terminal hydrolase L1)
- USP22 (ubiquitin specific peptidase 22)
- VWF (von Willebrand factor)
- YWHAE (tyrosine 3-monooxygenase/tryptophan 5-monooxygenase activation protein epsilon)
- ZBTB20 (zinc finger and BTB domain containing 20)
- ZBTB38 (zinc finger and BTB domain containing 38)
- ZNF512B (zinc finger protein 512B)
